Set: CPC006 PC3 24H-rottlerin ncgc00025228-11-9.68
Species: Homo sapiens
Database: Enrichr library LINCS L1000 Chem Pert
Set type: genes differentially expressed after treatment with a drug or compound
Resource: https://clue.io/

Up-regulated or higher (157):
ACAN, ACAP1, ACTG1, ADAM11, ADCYAP1, ADH1B, ADH5, AKAP13, AKR1C2, ALDH1L1, ANKRD12, ANP32A, APOE, AQP5, ARHGAP28, ASRGL1, ATF1, ATP1B1, ATP2A3, ATP2B1, ATP6V0A2, AURKB, BAP1, BAX, BCL2L14,
BEX4, BTF3P11, C2CD5, C5, CA5BP1, CACNA1D, CAPG, CASP1, CAV2, CBLL1, CCDC86, CCL25, CCNA2, CCR9, CD40, CD81, CDHR1, CEP76, CFH, CHRNA9, CLN3, CMPK1, CNTN1, COL1A1, COL8A2,
COPS7A, COQ8B, COX16, CPA4, CPD, CRCP, CROCC, CRY2, CT62, CYP2R1, CYP2W1, DDX3X, DHX38, DNAH9, DNMT3L, DTL, EDA, EDEM3, ELP3, EMC7, ENDOU, EPN2, EPOR, ERC2, ERLIN1,
ETV2, EZH1, FOXRED2, FTSJ1, FUT1, GAPDH, GDI2, GRID2, H3C8, HCRT, HFE, HLTF, HNRNPH3, HSD17B11, HTR3A, JUN, KAT7, KHDRBS3, KIF2C, LAP3, LOXL1, MAGEB2, MAIP1, MAP2K2, MEIS3P1,
MNAT1, MPIG6B, MT1G, MTMR7, NBR1, NCR3, NEU2, NOTCH1, PHKB, PLP1, PLS3, PLXDC1, PLXNA1, PLXNB1, PODXL, POLD4, POLE2, PPP1R14B, PRKAG2, PROM1, PROS1, PRY, PTK2B, PUDP, RASGRP2,
RBM15B, RFPL2, RFX1, RGS5, RPL18, RRAGA, SIKE1, SLC22A1, SLC27A3, SLC29A1, SLC30A10, SLC38A6, SMC1A, SOD2, SPINK2, SPN, SPPL2B, SQLE, SRC, SSTR3, TGFB2, THAP11, TNFAIP8, TRAP1, TRAPPC3,
TRIM13, UBE2C, UBQLN2, UNC93B1, VWA7, ZNF148, ZNF512B

Down-regulated or lower (104):
ACTR5, ADGRA2, ADGRE3, ADH5, ADRB2, AMD1, AMH, ANO10, ANXA3, APC2, ARHGAP25, ARHGAP33, ARL1, ASGR1, ATF4, ATP6V0E1, ATP6V1D, ATP8B4, ATRX, ATXN7L1, AURKA, BCL6, BMP1, C19orf53, CADM4,
CAPRIN1, CASK, CCNK, CD164, CD84, CDC14A, CDC16, CDC42EP3, CDHR5, CHI3L1, CHRNA4, CLCNKB, CLDN11, CMA1, CNOT4, COPZ1, COX5B, COX6A1, CR2, CYLD, CYP1A1, DAXX, DDX3X, DDX5, DEGS1,
DFFB, DNAH6, DYRK1B, EED, EIF4G1, EPS15, FLAD1, FOLH1, FXYD3, GABBR1, GAS7, GFI1B, GNAS, GOLPH3, GPR161, GPX7, GRN, GUCY1A2, H2AC4, H2AC6, HBB, HLA-DMA, HPGDS, HTATSF1, HUWE1,
IFFO1, IKBKE, KAT8, KATNA1, KIF14, KIFBP, LAMP5, LINC00652, LINC01565, LYRM1, MAPKAPK2, NENF, NTRK2, P2RY14, PAFAH1B3, PHGDH, PRKACA, PTK2, PTPRC, RAI14, RBCK1, RECK, SACK1E, STAT5B, TRAPPC6A,
TUBB6, USP7, ZDHHC6, ZMYM2
